# CPC013 MCF7 24H-km03472sc-10.0

Organism: Homo sapiens
Source: Enrichr library LINCS L1000 Chem Pert
Set type: genes differentially expressed after treatment with a drug or compound
Resource: https://clue.io/

Up-regulated or higher (76):
- AASS (aminoadipate-semialdehyde synthase)
- ABAT (4-aminobutyrate aminotransferase)
- ABCA1 (ATP binding cassette subfamily A member 1)
- ACSL5 (acyl-CoA synthetase long chain family member 5)
- ADH5 (alcohol dehydrogenase 5 (class III), chi polypeptide)
- ADRA1A (adrenoceptor alpha 1A)
- AGRN (agrin)
- ALDH3A1 (aldehyde dehydrogenase 3 family member A1)
- ALDOB (aldolase, fructose-bisphosphate B)
- ALMS1 (ALMS1 centrosome and basal body associated protein)
- AMACR (alpha-methylacyl-CoA racemase)
- AMT (aminomethyltransferase)
- AMZ2 (archaelysin family metallopeptidase 2)
- ANKRD12 (ankyrin repeat domain 12)
- APBB2 (amyloid beta precursor protein binding family B member 2)
- APEH (acylaminoacyl-peptide hydrolase)
- APOA1 (apolipoprotein A1)
- ARPC2 (actin related protein 2/3 complex subunit 2)
- ATP1A1 (ATPase Na+/K+ transporting subunit alpha 1)
- AVIL (advillin)
- B3GALT1 (beta-1,3-galactosyltransferase 1)
- B3GALT2 (beta-1,3-galactosyltransferase 2)
- BAZ2A (bromodomain adjacent to zinc finger domain 2A)
- BHLHE40 (basic helix-loop-helix family member e40)
- BNC2 (basonuclin zinc finger protein 2)
- C11ORF48
- CACNG4 (calcium voltage-gated channel auxiliary subunit gamma 4)
- CASKIN2 (CASK interacting protein 2)
- CCNF (cyclin F)
- CCR9 (C-C motif chemokine receptor 9)
- CD36 (CD36 molecule (CD36 blood group))
- CD47 (CD47 molecule)
- CD81 (CD81 molecule)
- CDHR1 (cadherin related family member 1)
- CHN2 (chimerin 2)
- CLDN7 (claudin 7)
- CLN3 (CLN3 lysosomal/endosomal transmembrane protein, battenin)
- CRBN (cereblon)
- DDX18 (DEAD-box helicase 18)
- DIAPH2-AS1 (DIAPH2 antisense RNA 1)
- DNASE1L1 (deoxyribonuclease 1 like 1)
- DPYSL3 (dihydropyrimidinase like 3)
- DRD1 (dopamine receptor D1)
- EP300 (EP300 lysine acetyltransferase)
- ERAP1 (endoplasmic reticulum aminopeptidase 1)
- ERGIC3 (ERGIC and golgi 3)
- ERLIN1 (ER lipid raft associated 1)
- ESR1 (estrogen receptor 1)
- FLJ42627 (uncharacterized LOC645644)
- GAPDH (glyceraldehyde-3-phosphate dehydrogenase)
- GAS2 (growth arrest specific 2)
- GYS1 (glycogen synthase 1)
- KANSL1L (KAT8 regulatory NSL complex subunit 1 like)
- KCND3 (potassium voltage-gated channel subfamily D member 3)
- LOC100170939
- LOXL1 (lysyl oxidase like 1)
- LYRM1 (LYR motif containing 1)
- MBNL2 (muscleblind like splicing regulator 2)
- METTL4 (methyltransferase 4, N6-adenosine)
- MISP (mitotic spindle positioning)
- NOC2L (NOC2 like nucleolar associated transcriptional repressor)
- NPRL2 (NPR2 like, GATOR1 complex subunit)
- NQO2 (N-ribosyldihydronicotinamide:quinone dehydrogenase 2)
- PKP3 (plakophilin 3)
- PMM2 (phosphomannomutase 2)
- PROS1 (protein S)
- PTK2B (protein tyrosine kinase 2 beta)
- RPAP1 (RNA polymerase II associated protein 1)
- RPL18 (ribosomal protein L18)
- SH3BP5 (SH3 domain binding protein 5)
- SIKE1 (suppressor of IKBKE 1)
- SMC1A (structural maintenance of chromosomes 1A)
- SYNGR3 (synaptogyrin 3)
- TMEM258 (transmembrane protein 258)
- USP14 (ubiquitin specific peptidase 14)
- ZXDC (ZXD family zinc finger C)

Down-regulated or lower (28):
ATP8B2 EIF3G BCAR3 CCHCR1 BABAM2 GABBR2 PRDM2 CREBBP BAZ2A PLXNB2 ATP6V0A1 CEP57 ECEL1 CDK16 PSMB10 TAF7L ASS1 CEACAM1 CPSF7 PPP1R7 APBB2 BRD3 NPM1 CMA1 PTMA
NR4A2 KRT10 ARID4B
